Gene list: Loperamide (hydrochloride)_AsPC-1
Species: Homo sapiens
Database: Harmonizome dataset Tahoe Therapeutics Tahoe 100M Perturbation Atlas
Description: Loperamide (hydrochloride) perturbation in AsPC-1 cell line (Tahoe Therapeutics)
Set type: drug perturbation
Association: gene-drug perturbation associations by differential expression of gene following drug perturbation
Measurement: gene expression by RNA-seq

Increased expression (100):
AKAP12, TMSB10, VIM, PTMA, BAIAP2L1, ARPC1B, LMO7, PABPC1, GAPDH, S100A10, TPT1, ARL6IP1, EZR, LDHA, PSD3, S100A6, EIF1, ERO1A, ITGA6, YWHAZ, PTPRR, KCNK1, ARHGAP42, EMP1, PGK1,
VCAN, RPS3, B2M, EPS8, DSG2, MYOF, UBC, S100A4, GPRC5A, UACA, SLC20A1, ACTG1, JMJD1C, SPTBN1, BZW1, TAX1BP1, PERP, ARPC1A, ITPRID2, SQSTM1, KLF6, CD2AP, AHNAK, LOC112694756, RAD21,
ESYT2, RPL12, KTN1, KDM3A, LAMA4, KRT18, OGA, LPGAT1, DSTN, B4GALT5, ADAM9, RPL37A, SERPINE2, CDH17, EPCAM, TOP1, EGFR, PPARG, RIOK3, ARHGAP5, PLAUR, ERRFI1, FAM107B, RPS8, SDC4,
HSPA5, RPS13, SLC38A2, RPLP0, S100A11, TRA2A, RPL23, NEK7, RPS6, TMBIM1, RPL31, RACK1, HSP90B1, RPS27A, ENO1, FTL, CSTB, RPS12, COL17A1, RPL11, DSCAM, SCD, TMEM41B, RHPN2, TMSB4X

Decreased expression (100):
- SMURF1 (SMAD specific E3 ubiquitin protein ligase 1)
- DHRS9 (dehydrogenase/reductase 9)
- TRRAP (transformation/transcription domain associated protein)
- MAP4K4 (mitogen-activated protein kinase kinase kinase kinase 4)
- FLNB (filamin B)
- ZSWIM6 (zinc finger SWIM-type containing 6)
- PMM2 (phosphomannomutase 2)
- GBE1 (1,4-alpha-glucan branching enzyme 1)
- PPARD (peroxisome proliferator activated receptor delta)
- THSD4 (thrombospondin type 1 domain containing 4)
- PARD3 (par-3 family cell polarity regulator)
- EXT1 (exostosin glycosyltransferase 1)
- ABTB3 (ankyrin repeat and BTB domain containing 3)
- CLMP (CXADR like cell adhesion molecule)
- MCL1 (MCL1 apoptosis regulator, BCL2 family member)
- BMP6 (bone morphogenetic protein 6)
- FMNL2 (formin like 2)
- PDLIM5 (PDZ and LIM domain 5)
- ZCCHC7 (zinc finger CCHC-type containing 7)
- INTS6 (integrator complex subunit 6)
- NDRG1 (N-myc downstream regulated 1)
- HDAC9 (histone deacetylase 9)
- PIP4K2A (phosphatidylinositol-5-phosphate 4-kinase type 2 alpha)
- RASAL2 (RAS protein activator like 2)
- HIVEP2 (HIVEP zinc finger 2)
- IMMP2L (inner mitochondrial membrane peptidase subunit 2)
- DOCK5 (dedicator of cytokinesis 5)
- ZHX2 (zinc fingers and homeoboxes 2)
- LARP4B (La ribonucleoprotein 4B)
- TGM2 (transglutaminase 2)
- SIPA1L1 (signal induced proliferation associated 1 like 1)
- MSN (moesin)
- USP34 (ubiquitin specific peptidase 34)
- CHST11 (carbohydrate sulfotransferase 11)
- NABP1 (nucleic acid binding protein 1)
- TRIP12 (thyroid hormone receptor interactor 12)
- AK1 (adenylate kinase 1)
- DDX60L (DExD/H-box 60 like)
- HERC4 (HECT and RLD domain containing E3 ubiquitin protein ligase 4)
- MYO5B (myosin VB)
- HMGA2 (high mobility group AT-hook 2)
- AHRR (aryl hydrocarbon receptor repressor)
- UBAP2 (ubiquitin associated protein 2)
- TGFA (transforming growth factor alpha)
- SND1 (staphylococcal nuclease and tudor domain containing 1)
- EFNB2 (ephrin B2)
- SAMD4A (sterile alpha motif domain containing 4A)
- SLC35F3 (solute carrier family 35 member F3)
- FUT8 (fucosyltransferase 8)
- EFNA5 (ephrin A5)
- GRB10 (growth factor receptor bound protein 10)
- SEC16A (SEC16 homolog A, endoplasmic reticulum export factor)
- INPP4B (inositol polyphosphate-4-phosphatase type II B)
- OGDH (oxoglutarate dehydrogenase)
- MXD1 (MAX dimerization protein 1)
- PDXDC1 (pyridoxal dependent decarboxylase domain containing 1)
- ASAP2 (ArfGAP with SH3 domain, ankyrin repeat and PH domain 2)
- HNRNPC (heterogeneous nuclear ribonucleoprotein C)
- CALM2 (calmodulin 2)
- MAML2 (mastermind like transcriptional coactivator 2)
- ASCC3 (activating signal cointegrator 1 complex subunit 3)
- LAMA5 (laminin subunit alpha 5)
- EGR1 (early growth response 1)
- APBB2 (amyloid beta precursor protein binding family B member 2)
- BLZF1 (basic leucine zipper nuclear factor 1)
- CSTF3 (cleavage stimulation factor subunit 3)
- FLNA (filamin A)
- SETX (senataxin)
- NUP98 (nucleoporin 98 and 96 precursor)
- ANTXR2 (ANTXR cell adhesion molecule 2)
- NDEL1 (nudE neurodevelopment protein 1 like 1)
- LPP (LIM domain containing preferred translocation partner in lipoma)
- VTI1A (vesicle transport through interaction with t-SNAREs 1A)
- MPRIP (myosin phosphatase Rho interacting protein)
- DIAPH2 (diaphanous related formin 2)
- ATP2A2 (ATPase sarcoplasmic/endoplasmic reticulum Ca2+ transporting 2)
- SVIL (supervillin)
- GREB1L (GREB1 like retinoic acid receptor coactivator)
- PDCD6 (programmed cell death 6)
- SEC31A (SEC31 homolog A, COPII component)
- ABTB2 (ankyrin repeat and BTB domain containing 2)
- SCFD2 (sec1 family domain containing 2)
- SEC23IP (SEC23 interacting protein)
- GRAMD2B (GRAM domain containing 2B)
- RAB7A (RAB7A, member RAS oncogene family)
- UAP1 (UDP-N-acetylglucosamine pyrophosphorylase 1)
- HOMER1 (homer scaffold protein 1)
- FBXW7 (F-box and WD repeat domain containing 7)
- ARHGEF10 (Rho guanine nucleotide exchange factor 10)
- ZMIZ1 (zinc finger MIZ-type containing 1)
- ZNF83 (zinc finger protein 83)
- QTMAN (queuosine-tRNA mannosyltransferase)
- ITGA2 (integrin subunit alpha 2)
- TLN1 (talin 1)
- RNF216 (ring finger protein 216)
- EVI5 (ecotropic viral integration site 5)
- NAV3 (neuron navigator 3)
- CAMK1D (calcium/calmodulin dependent protein kinase ID)
- CCDC91 (coiled-coil domain containing 91)
- HSP90AA1 (heat shock protein 90 alpha family class A member 1)
